# BCKDK

Organism: Homo sapiens
Source: Harmonizome dataset LINCS L1000 CMAP CRISPR Knockout Consensus Signatures
Set type: gene perturbation
Association: gene-gene associations by differential expression of gene A following perturbation of gene B
Measurement: gene expression by L1000 assay

branched chain ketoacid dehydrogenase kinase. The branched-chain alpha-ketoacid dehydrogenase complex (BCKD) is an important regulator of the valine, leucine, and isoleucine catabolic pathways. The protein encoded by this gene is found in the mitochondrion, where it phosphorylates and inactivates BCKD. Several transcript variants encoding different isoforms have been found for this gene. [provided by RefSeq, Dec 2012] (NCBI Entrez Gene Database, 10295)

Increased expression (250):
NUDT9 XIC DHRS2 HSPA1A BCAT1 TLR4 TSPAN8 CXCL5 MAL FABP7 HOXC6 CALB1 ALDH1A1 COL9A3 AMDHD2 SPRED2 LRRFIP1 CHAC1 SELENOT U2AF1 SNAPC1 SLC1A1 SNAP25 CXCL8 CSTB
GPX7 TRAF4 CCND1 IL6ST SFRP1 ADGRG2 FZD6 ADGRE5 MEN1 HSPH1 CTTN GSTP1 SLC39A6 TAC1 SH3YL1 CYP1B1 CYP1A1 FOXG1 EGR1 NEAT1 LRP4 POSTN ANXA3 BEX1 CLEC11A
CALCRL TMEM100 NPM1 PMAIP1 DAZAP2 DZIP1 THBS4 INHBA PDZK1 IL1R2 CGRRF1 PPP1R15A KDM6A DMD HACD3 RAD23B CRYAB KPNA4 EDNRB G0S2 ACP1 ARL14 PCSK5 ELL2 ATG3
PTGS2 ANXA5 HSPB1 TIGAR DCPH1 KLF6 CHMP2B ANXA2P2 MRPL18 SYBU TNFAIP3 PALLD SALL1 RAB11FIP1 NEDD9 C7 ARHGEF3 CDH2 BTF3P11 PRPF4 FRY ABCG2 UGT2B28 SMC1A TFF1
SLC12A2 ATF4 KCTD12 HMOX1 PTBP3 VLDLR NSA2 MBD2 ZYX RNPS1 HSPA5 ETNK1 MECOM FAM222B WAC DKK1 PSAT1 AZIN1 TGFBR2 HECA PRNP ANXA1 F2RL1 DCBLD2 ETV5
CARHSP1 CALCA PKP2 RPL36AL INPP4B MYO5C GDE1 BAX ODAM RAB4A HSP90AA1 MCM2 HS3ST3A1 TESC MGP MPO CDKN1A GAP43 RRS1 MFAP5 ERP44 CEBPG UBR5 FAM120A ZBTB1
AKAP12 SORL1 YAF2 SULT1C2 TM4SF20 SLC31A1 ANP32B S100A11 H2AZ1 GPC3 ANO1 PHLDA1 TCP1 SLC4A4 STK17A TXNL4A IL33R GMDS CCND3 SHCBP1 KRT34 IRS2 ELANE MAGEA4 PPP6C
TWSG1 SOBP TMOD3 SOX17 OAT HSPD1 ASAP1 SLC25A46 AHNAK ALDH3B1 FGFR1 FYN SNTB1 FZD7 CXCL3 ERAP2 HSPA8 CITED2 GALNT14 SRSF1 CARMIL1 HOXB7 AOPEP PLIN3 LOXL1
NFKBIA MALT1 ZNF706 CLDN18 LMO2 MPDZ ZRSR2 CLASRP NAT1 AGPS LIG4 EIF6 NMD3 EIF5 SLC38A6 WBP4 ATP6V0B FDX1 BCL6 NCALD FADS3 ARSJ PTS ETNPPL NLGN4X
PSAP DDIT3 SET GET1 SOAT1 TRIM9 LIMA1 SIRPA MARCHF5 RABGGTB RBM34 CALML4 AFTPH SAV1 HSPA9 ZNF165 PDLIM2 HSPA4L SRRM2 PPARG HACD2 SS18 SLC2A3 GAB2 NEU1

Decreased expression (249):
TXLNA, JCHAIN, SERPINF1, SFN, IDO1, CXCL14, TPSAB1, CPA3, DNAJA3, RNASE1, CXCL13, RPS4Y1, AKR7A2, KRT5, KDM5D, GREM1, KRT19, HLA-DQA1, C1QA, SYNM, KCNS3, A2M, PLPP3, MAP7, IL7R,
HPGD, EIF1AY, INHBB, COL4A5, PMP22, NNMT, S100A2, CHI3L1, TNNT1, CHKB, CXCL9, DLK1, PLTP, AZGP1, SELENBP1, AHNAK2, SAMSN1, SDC3, TMEM158, DCN, ADIRF, SRC, KCNJ2, C1QB, PDGFRA,
PRAME, FBLN1, S100A7, CTSK, PCOLCE, PLXNC1, KPNA6, GJA1, ACKR3, KRT6B, CHN1, FGFR3, MARCKSL1, ELOVL5, AQP1, SSBP2, CEACAM6, GUCY1A1, CFB, ANGPTL2, COLEC12, SLC25A1, ANPEP, HNMT, SIKE1,
C4BPA, GNG11, S100A8, RGS1, S100A9, COL4A6, SDC1, MAT2A, LUM, CPS1, ADM, WFDC1, ALDH3A2, PLK1, SCGB1D2, SELENOP, FASN, TMSB15A, HSD17B6, TYROBP, COCH, NBL1, TFAP2A, GPX1, SRGN,
ZNF652, PDZRN3, KRT23, DPYSL3, DNASE1L3, GBP1, CKAP4, CUL4B, SNRNP40, WASHC4, CLU, GALNT7, MN1, FERMT2, FSTL1, DCXR, ADAMDEC1, DIPK1A, GLUD1, BCL11A, KIAA0930, FXYD1, RCAN2, RHOBTB3, HPGDS,
C1orf115, CLCA1, CRKL, CHIC2, GUCY1B1, ZDHHC4, TSPAN4, TUBB2A, NEFH, RSAD2, MAF, JUP, TMEM45A, MTMR1, CRELD2, PTP4A2, KRT6A, CD209, FBLN2, ALOX5, GOLPH3L, RNASE6, MBL2, STK26, ZBTB18,
CNTNAP2, PLAGL1, COL5A1, SH3BGRL, TFPI, HSP90B2P, PRKACB, HMGB3, DICER1, AKR7A3, PRKAR2B, ATP2A2, S100PBP, CST7, GAL, SLC26A2, SERPING1, DAB2, SPON2, CLC, SCD, SCGB2A2, SSR4, SERPINI1, MLPH,
EPHX1, RTN2, LIMCH1, MLEC, CNN3, LDOC1, MXRA5, PDZD8, ISL1, MS4A4A, ACSL5, FAM3C, TARDBP, PTPRC, SMARCD3, SLA, RNF19B, PDLIM3, PLEKHA5, TNS3, SKP2, ENPP4, CP, SFTPA2, TDO2,
NUP155, APOL1, SMYD3, PRDX2, CD69, CTSH, EXPH5, DCP2, AEBP1, TRIM29, BPHL, CALML3, ADCY2, DGS2, ALDH6A1, KRT8, VTCN1, EDNRA, ITPKB, RARRES2, FST, C1R, ZEB1, UROD, RBL2,
MAP3K5, TFR2, GMPR, HLTF, NKX3-1, HNRNPA3, HABP2, RBFOX2, GZMA, UBE3B, SLC15A2, AUTS2, HHEX, PRODH, GGCT, CCL19, LST1, PSRC1, PEF1, PRKAR1A, MMP9, CD84, RUBCNL, NEBL

Link: https://ncbi.nlm.nih.gov/gene/10295
